# IL11RA

Organism: Homo sapiens
Source: CM4AI KOLF21J CRISPRi Gene Perturbation Atlas, Harmonizome

Up-regulated genes (238):
RAB11A, METTL26, TBC1D3L, YIPF7, NLRP10, MKRN3, TEX48, PADI4, S100G, DLK1, C22orf31, SLC6A3, CMIP, MUCL1, HELT, MAGEF1, DPRX, IRGM, HOOK1, C5AR2, SAG, TNS4, ACY3, SHBG, LGALS2,
SYNGR1, COTL1, SAXO4, SPAG4, MZB1, PIH1D2, MT4, STRIT1, TINAG, GLT6D1, SFN, TEX13B, ABCC6, MYO19, SPACA5, UCP1, GPR22, AKR7L, CLCN1, PRDM7, SPRR2F, MAN2A2, ACP4, TEX12, AQP7,
CORO2A, CIDEA, ITGB8, MLIP, ATP6V0A2, POLR2I, CCDC9B, ASTN2, NOTCH4, AVPR1A, VCX3B, FAAH2, C20orf144, TRPV3, TLE6, SLC30A2, PFKFB1, C11orf58, CA5A, DPP9, RINT1, LENEP, OXGR1, SLC51B, SOWAHB,
PECAM1, ATCAY, PDE6G, BRI3BP, NPFFR1, ASIC3, ASB9, GPHA2, SPATA45, EPPIN, DFFA, MISP, ONECUT2, C11orf16, ATP13A5, ODAPH, NMUR1, LGALS4, PRG2, NSD1, HAPLN1, GSTT2B, GOLGA8N, ELOVL5, RANBP3L,
PADI3, ADTRP, LCT, FSHR, LHFPL1, PDE6C, MYBPHL, PGAM2, TECTA, KCTD6, CORO6, GJA4, NOTO, SPINK4, TMEM116, BCS1L, PSG7, ARL14EPL, HTR2A, C9orf40, NANOS3, SLC17A6, ETV7, TACC3, MRPL10,
PTCRA, LRRC55, BAK1, CST4, ERMN, NXNL1, ZNF568, NPAP1, LOC124903233, CNTFR, LTBP2, EDN2, PADI6, SLC38A8, BDKRB2, CDCA3, PLET1, CSNK2A2IP, NRAP, OPRM1, SYT15B, GABBR1, MISP3, PSD4, DKK2,
TMIGD1, MSMP, TPSB2, EFCAB13, UPB1, LZTS3, AKTIP, SAMD15, EID3, EHD3, TMEM271, RNF222, RBP4, HP, FBXO47, MUC7, C11orf87, TTC3, PNLIPRP1, LRRC32, MAEL, TBC1D1, NDE1, SFRP5, RASA4,
SPINK1, CYP3A7, SERINC4, TRIM59, CD14, TLR7, RNASEL, MAB21L1, STAB2, BRD1, NACA2, TAS2R13, ANKRD6, TSGA13, GPR55, PITX2, MAG, DNAH12, GLB1L, ZNF587B, PSD2, MYBL1, SNURF, SV2C, TECRL,
PDCL2, MEIS1, ARR3, GPR150, F5, ZMYM4, DNAAF8, FST, SLC47A2, MRPL37, TRAPPC2B, HTRA4, C11orf91, FXYD2, CH25H, CACNB3, CTNNA1, NR2F2, TFAP2D, MTTP, TMIGD2, ESAM, IL37, H2BW2, PPIE,
PLA2G12B, FIMP1, COX6B2, SCGB1A1, LPAR5, SLC6A1, TOMM20L, EXOC3L4, SERPIND1, ANGPTL8, FMO1, OST4, APBB1
